BRD-K32010074_mw-A1-14 BRD-K32010074_HEPG2_6.0_h_10.0_um
Homo sapiens, Harmonizome dataset LINCS L1000 CMAP Signatures of Differentially Expressed Genes for Small Molecules

Set type: small molecule perturbation
Association: gene-small molecule associations by differential expression of gene following small molecule perturbation
Measurement: gene expression by L1000 assay

Increased expression (34):
1060P11.3, ADAM9, ALDH1A3, APOBEC3B, BCL2A1, C5AR1, CAPN2, CAV2, CD9, CES1, CSNK1A1, CXCL8, EMP1, FOSL1, GPRC5A, HSPA1A, IRS2, KRT17, MAFB, MEGF9, MSLN, MT2A, NPR3, NQO1, SERPINB2,
SERPINE1, SFN, SFTPB, SLC1A4, SMAD3, TKT, TM4SF1, TXNRD1, UGDH

Decreased expression (36):
FRZB, CXCL12, CDKN1C, DCN, QPRT, LTF, FGFR3, OSR2, POLR2I, NID2, SPP1, ACAA1, BEX4, ANGPT1, TFF1, LYZ, RNASE4, PDGFD, DLK1, CORO1A, BCL11A, PLEKHA5, CALB1, RNASET2, MAN1A1,
CFH, SERPINA5, PEG3, TPD52L1, ZNF91, SPINT2, WFDC2, RELN, GATM, SNX7, TFPI2
